Organism: Homo sapiens
Source: Harmonizome dataset NIBR DRUG-seq U2OS MoA Box Gene Expression Profiles
Set type: drug perturbation
Association: gene-drug perturbation associations by differential expression of gene following drug perturbation
Measurement: gene expression by RNA-seq

Increased expression (35):
- RPS15 (ribosomal protein S15)
- LGALS1 (galectin 1)
- RPL36 (ribosomal protein L36)
- C19orf33 (chromosome 19 open reading frame 33)
- COX8A (cytochrome c oxidase subunit 8A)
- COX6B1 (cytochrome c oxidase subunit 6B1)
- NDUFA9 (NADH:ubiquinone oxidoreductase subunit A9)
- TIMP1 (TIMP metallopeptidase inhibitor 1)
- RPL18 (ribosomal protein L18)
- RPL37A (ribosomal protein L37a)
- MYL6 (myosin light chain 6)
- COX5B (cytochrome c oxidase subunit 5B)
- NDUFA11 (NADH:ubiquinone oxidoreductase subunit A11)
- PSMB6 (proteasome 20S subunit beta 6)
- ROMO1 (reactive oxygen species modulator 1)
- RPLP2 (ribosomal protein lateral stalk subunit P2)
- RPS14 (ribosomal protein S14)
- BOLA2B (bolA family member 2B)
- FAU (FAU ubiquitin like and ribosomal protein S30 fusion)
- DDTL (D-dopachrome tautomerase like)
- NDUFA3 (NADH:ubiquinone oxidoreductase subunit A3)
- NDUFB9 (NADH:ubiquinone oxidoreductase subunit B9)
- ATOX1 (antioxidant 1 copper chaperone)
- HDGF (heparin binding growth factor)
- RPL35A (ribosomal protein L35a)
- RPS27 (ribosomal protein S27)
- TIMM17B (translocase of inner mitochondrial membrane 17B)
- TMEM258 (transmembrane protein 258)
- UBB (ubiquitin B)
- RPL38 (ribosomal protein L38)
- NDUFB10 (NADH:ubiquinone oxidoreductase subunit B10)
- CCT7 (chaperonin containing TCP1 subunit 7)
- HSD17B10 (hydroxysteroid 17-beta dehydrogenase 10)
- RPL18A (ribosomal protein L18a)
- GSTP1 (glutathione S-transferase pi 1)

Decreased expression (1):
- SYT12 (synaptotagmin 12)

Gene list: AB-63-HD20_1uM
Dose=1uM, Milrinone, Phosphodiesterase III Inhibitors targeting PDE3A, PDE3B, ENPP3 (Novartis, 4197)
Link: https://pubchem.ncbi.nlm.nih.gov/compound/4197
